CRCGN016_MCF10A.TP53.M_24H:A09
Homo sapiens, Harmonizome dataset Carcinogenome Chemical Perturbation Carcinogenicity Signatures

2,2',3,5',6-pentachloro-1,1'-biphenyl 10.9 um perturbation at 24 h in MCF10A.TP53.M (Carcinogenome)

Set type: small molecule perturbation
Association: gene-small molecule perturbation associations by differential expression of gene following small molecule perturbation
Measurement: gene expression by L1000 assay

Increased expression (7):
- PPARG (peroxisome proliferator activated receptor gamma)
- TSEN2 (tRNA splicing endonuclease subunit 2)
- OXSR1 (oxidative stress responsive kinase 1)
- MINDY1 (MINDY lysine 48 deubiquitinase 1)
- PACSIN3 (protein kinase C and casein kinase substrate in neurons 3)
- ACAA1 (acetyl-CoA acyltransferase 1)
- TPD52L2 (TPD52 like 2)

Decreased expression (11):
MPC2, MSMO1, PSIP1, NUSAP1, HMGCS1, PCCB, KRT14, GRN, CIAPIN1, HOXA5, SLC7A5
